Lomerizine
Homo sapiens, Enrichr library LINCS L1000 Chem Pert Consensus Sigs

Set type: genes differentially expressed after treatment with a drug or compound
Resource: https://maayanlab.cloud/sigcom-lincs/#/Download

Up-regulated or higher (249):
ENO1, TSPAN8, TUBB2A, RFC2, ETS1, ALDH6A1, NAMPT, SORD, FAR2, SPP1, TCN1, MNDA, RRM2, CARMIL1, HMBOX1, PEG3, INPP5F, MMP12, ACP5, CD302, SLC19A1, UBR7, TRIP13, QDPR, IL17RB,
FDFT1, NCAM1, PSRC1, DLST, LMO4, SPATS2L, UTRN, ENO2, RPS6KA2, LAMA3, RNF167, PURA, PRKCA, RRAGD, ELOVL6, ZNF395, TUBB, ESRP1, F3, LAMP3, SLC12A1, LSS, ERO1A, MAP2K6, NEBL,
DPYD, CALB1, CLDN10, AKT3, SLC5A6, ALDH1A2, BLM, ADD3, GPM6A, AP1S1, ACLY, EBP, GPI, COG5, FGFR3, FGL2, GSTA1, PGAM1, INSIG1, ZBTB16, AKAP12, PTPRD, CH25H, TNFAIP3, IDI1,
AUTS2, CYP51A1, BRCA1, SPRY2, GALNT12, GINS2, GPNMB, GTF2I, HMGCS2, MICB, GALNT3, CYB5A, EML4, HNRNPA3, SPARC, ASAP1, ARHGAP26, BAMBI, PDAP1, NUSAP1, TGM2, IGFBP5, PUS7, PSIP1, SLC15A2,
FCN1, MAN1C1, HSPA6, TACSTD2, STC1, SQLE, SLC2A3, PCDH9, SERPINA3, SERPINA1, ATAD2, ALCAM, SOBP, FDPS, MAP7, TSPAN5, HMGB2, BMP7, CENPU, SORL1, GFOD1, SLC39A4, COPS7A, NUP85, FASN,
SHMT1, IFIT1, SREBF2, PEA15, GREM1, HIRA, NR2F1, HSPD1, LRIG1, ACOT7, FABP1, GNA13, NFIB, METRN, MAL, TBC1D9B, DIO1, RAD23B, ALDOC, TJP2, KCTD12, TYRP1, GATM, ZBTB18, HMGA2,
S100A7, FGR, PLSCR1, TMEM97, FABP5, PODXL, IGFBP2, PPM1H, NTRK2, ANXA6, CCDC47, HMGCR, IFI16, MCM6, DACH1, ANK2, EIF4A3, PTPRO, IGF2BP2, IL1RN, HSD11B1, SFTPC, BCL6, AMACR, AGT,
SFRP1, HMGCS1, HPRT1, GLUL, PLBD1, CHST11, TKT, GCA, STIMATE, HSPA2, RNF130, GREB1, HK2, ACAT2, VCL, CCNF, DHCR24, PCOLCE2, HILPDA, IER3, SPRY4, SPRR3, GPHN, SVIL, AQP9,
SRSF1, AK4, DUT, NOLC1, DHCR7, CEACAM6, MSMO1, SCD, RPIA, MCM2, CXCL8, DTL, TM6SF1, GNAS, POLE2, FABP7, HSP90AA1, ANO1, IDH2, IL6ST, CHRM3, PKM, DUSP6, DBI, GPM6B,
LMNB1, CTTN, NRN1, F12, DIAPH2, MYB, CXCL1, PRC1, KCNJ2, ADCY3, DHFR, TF, SLC2A10, ZNF318, ALDOB, BHLHE41, RAPGEF5, OAS2, XRCC5, OSBPL1A, FKBP5, TNIK, ERG28, TIAM1

Down-regulated or lower (240):
DNAJB14, IL18, SLC26A2, EEF1A2, RIT1, CNPY3, PPT2, DEGS1, OBSL1, TGFB3, CTH, ACADVL, ABCA8, HBP1, TMEM126B, GADD45A, GPER1, PRAME, CA12, MRPS16, KRT16, ARHGAP29, ITPR3, TFPI2, TIMP1,
PTPRM, DSP, PROCR, IFRD1, PIEZO2, CGA, FUT1, SDC1, CDKN1A, CYP26B1, GTPBP8, CIDEC, MAP7D1, ESR1, KRT18, YPEL5, PLEKHM1, CCN1, SNAP25, DNAJA3, ABHD4, STRN3, NDUFB7, EFNA1, FABP4,
LMNA, INHBB, RGS16, THBS1, TPD52L1, FOXO1, VEGFA, BST2, KRT8, NXN, SLC35D1, CPB1, PPIE, CCL5, FLRT3, RABAC1, PLS3, PLIN1, NVL, JMJD6, AMOTL2, BRD4, RNF6, IFT20, FEZ1,
ADAMDEC1, TNFRSF25, RND3, P3H2, NEFH, ILK, AMIGO2, MDK, ABCG1, NME3, MFAP2, DUSP14, MYO6, LDOC1, USP3, SAR1B, TUFT1, DES, KRT17, TSPAN13, TES, NSFL1C, AKR1C1, CAV2, FLG,
MT1M, NFU1, ARG2, LRRC15, TNIP1, RPS27L, HSPG2, PJA1, KLK2, MET, FBXO2, TNMD, YTHDF1, SORBS3, RFK, ZBED5, NID2, TRAPPC4, COX7A2, TAX1BP3, PLAC8, TNFSF4, LRP10, CLDN4, PYCARD,
HTRA1, AKR1B1, AOPEP, CITED2, AXL, PLAAT3, COMMD3, LGR4, HSPA13, SFN, GJA1, EXT1, STAP2, TPM2, CD38, ASS1, SCAND1, BTBD3, VCAM1, CDK7, TAGLN, NOTCH1, ICAM2, POSTN, GPX7,
SCUBE2, CAV1, LAMB3, ZMAT3, NUP54, PDGFC, DMD, TSG101, KRT14, PDE4D, CRYAB, S100A4, DNAJB2, NNMT, AKR1C3, NIT1, NAT1, PCSK2, RTN2, AHR, TOB1, TIMP3, TRAPPC3, KRT7, CCN2,
MEST, REXO2, EHD2, IRS1, CLEC3B, HSPB1, AK1, HSPA4L, MFAP5, PLAAT4, PPP1R1A, POLR2L, NUPR1, GCNT3, UCP2, WDR45, BTG2, ALAS1, LPAR6, ZNF468, CILP, IL32, CD55, COX7A1, AKAP9,
MBNL2, COMP, KRT10, PPIC, KLK3, ADGRG2, GPX3, TNFRSF12A, NPEPL1, ARMCX1, ANXA4, ENPP1, CLU, RAB9A, CD8A, ABCC3, ELF4, PFDN4, HDDC2, JUP, ALDH2, LIN7C, HTATIP2, AKR1C2, CCNE1,
CYP1A1, CCDC90B, EPS8L2, HSPB8, LAMB2, SMTN, PTS, ADIPOQ, LRRC1, SELENOW, KYNU, KCTD9, AVPI1, ARMCX6, LAMP5
